Organism: Homo sapiens
Source: Harmonizome dataset LINCS L1000 CMAP Chemical Perturbation Consensus Signatures
Set type: small molecule perturbation
Association: gene-small molecule associations by differential expression of gene following small molecule perturbation
Measurement: gene expression by L1000 assay

Increased expression (3):
NFATC3, MYBPC1, CHRDL1

Decreased expression (3):
GAPDH, NUP85, SNRNP27

Set: BRD-K16360094
